# Data Kdm1B Glioma-Initiating Gics GSE73573 1

Organism: Homo sapiens
Source: Enrichr library RNAseq Automatic GEO Signatures Human
Set type: genes differentially expressed between conditions of a GEO RNA-seq study

Up-regulated or higher (250):
ABHD14B, ABL1, ABLIM1, ADCYAP1R1, ADI1, ALDH2, ANAPC5, ANKFY1, APBA2, APOL4, ARNT2, ARSI, ATCAY, ATP1A3, AZIN1, B4GALT3, BFAR, BMS1, BNIP2, BRD3, BZW2, C1QBP, CACYBP, CALB2, CBX3,
CBX6, CD55, CDH15, CDHR1, CENPV, CHD3, CHDH, CKMT1B, CLDN12, CLMN, CNTNAP3B, COA1, COL9A3, CSPG4, CTTNBP2, CXCL14, DCP1A, DCXR, DDX1, DDX51, DLK1, DMAC1, DPYSL4, DTX4, DUXAP9,
DYNC1LI2, DZIP1, EI24, EIF2A, EIF3B, EIF3J, ELFN2, ELN, ELOVL2, EPHB1, EPOP, EXOSC6, FAM171B, FAM181B, FAM89A, FARP1, FASTKD4, FBLN1, FBLN2, FERMT1, FOXN3, FOXO3, FXR2, G0S2, GALNT14,
GART, GATA2, GLCCI1, GMPR, GNG2, GOLGA4, GPAM, GPHRB, GREB1L, GTPBP4, H3-3B, HDAC2, HMGN5, HMGXB4, HMX1, HSP90AB1, HSPA1A, HSPA9, HSPD1, HSPH1, ID3, ILF3, IQGAP2, IQSEC2, IRX2,
ITGB1P1, IWS1, JRK, KCNJ12, KCNK15, KCNN4, KDM1A, KHDRBS3, KIF1A, KIF5C, LAMC3, LEO1, LIMCH1, LINC02693, LINGO1, LPIN1, LRPPRC, LRRC17, LRRN1, LTBP1, MANEAL, MAPK8IP2, MATK, MCM3, MDK,
MDN1, METTL2B, MIMS2, MIR9-1HG, MMP2, MSL3, MT1F, MT1G, MTF1, MTPN, MYC, MYO1C, NAA15, NBPF14, NCALD, NCAN, NEDD4L, NEFH, NFIA, NKD2, NOLC1, NOM1, NPTX2, NREP, NUCLEOLIN,
NUPR1, OPRD1, OSBPL1A, PAFAH1B2, PALS2, PCDH17, PDE4DIP, PDZRN3, PEG10, PHF14, PIGL, PIK3CB, PIK3R3, PLCXD1, PLIN2, POLR1E, POLR2F, POTEI, PPARGC1B, PPFIA1, PPP2R2C, PPP3CA, PRAME, PROSER2, PRPF8,
PTMAP2, PTMAP5, PTPRU, PUS3, RAB12, RAB29, RANBP1, RAP1B, RASD2, RASL10B, RBP1, RBPJ, RCOR1, RFTN1, RGS10, RIOK1, RP5-1121H13.1, RRP1B, SAFB2, SALL3, SART3, SCAF11, SCG3, SELENBP1, SEPTIN3,
SERPINE2, SERPINF1, SFRP2, SFXN4, SLC13A3, SLC25A38, SMARCA4, SMIM10L1, SMIM15, SOX11, SOX4, SOX8, STIP1, SUDS3, TAB2, TARS2, TCP1, TENT4B, TEX15, TLE2, TM4SF1, TMEM33, TMEM38B, TOB1, TOB2,
TOMM40, TOX3, TTC3, TYW3, UBR5, ULK3, USP22, USP36, USP6NL, VCP, WDR43, WFDC1, WIPF3, WSB1, YBX1, ZFP91-CNTF, ZMYND19, ZMYND8, ZNF217, ZNF292, ZNF395, ZNF462, ZNF618, ZNF711, ZNG1C

Down-regulated or lower (250):
LGALS1, LAPTM4A, ECE1, ATP2A1, MSRA, PTN, EMP2, BAMBI, ITGA7, CTNNBIP1, S100A11, CD44, NDRG1, BMP8B, EFHC1, AEBP1, IGF2BP2, MYO1E, SYNJ2BP, HES1, LGALS3, BCR, CFAP263, SYS1, TULP3,
TMSB10, BMERB1, B4GALT5, FABP7, LYPD1, RPS6KA2, IGFBP5, WWC3, PLAT, GPM6B, FHL2, CORO2B, PCSK6, SDC2, SPARC, PID1, RP11-466H18.1, CAVIN3, FAM219A, ZYX, CHST11, PSAP, PCDH12, TPST2, CBR1,
OSBPL10, ST3GAL2, C1orf198, SCARB1, ACP6, TGFBI, TNFRSF12A, TGFA, ADGRG1, BCAT2, PAM, DPYSL5, ADAMTS7, CFAP210, WDR1, CDC42EP3, ILDR2, ENKD1, DUSP4, OST4, MYRF, IFI16, S100A6, CYRIA, TRIM9,
SEZ6, CD59, EPHB2, SH3BGRL3, SMIM3, PLXNA4, MRNIP, RAB3IP, HMGA1, CCDC184, CDH4, EPAS1, OCIAD2, SAMD14, SLC7A8, HIGD1A, S100B, FURIN, ADM, NR2F1, CD9, YWHAH, RGS14, NHSL1, ARPC3,
SEMA7A, PEX11B, CHST2, DPF3, PRKAR2A, LOXL3, RP9P, ATP6V0E1, CLIC1, LEPROTL1, KAT7, TAGLN2, PRIMPOL, TRAM2, ASNS, CFAP91, SERPINE1, DDR1, DBNDD2, PRAG1, EGLN3, COL4A2, WDFY2, MVP, RP11-745O10.4,
MAN1C1, TPPP3, WDR54, TCP10L, RHBDF2, SLC2A1, ARL4C, RUNX3, GLIPR2, CA12, IDS, GPC1, OBSL1, SRI, CKAP2L, ST8SIA5, RP1-152L7.5, TRIM2, ITGA6, FNDC10, CHST6, ADAM19, BLOC1S1, ECM1, RIN1,
HLA-A, COXFA4L2, NHERF2, KCNF1, CMTM3, MICALL2, AGPAT3, LMNA, PAPPA, A2M, FKBP9, RGS6, RABL6, SDC3, CFAP298, HIC1, SPATS2L, APMAP, SIAE, LRP10, GSE1, GCK, NQO1, MAPK10, BMAL2,
TGFB1I1, PLPP3, DSTN, FERMT2, NPFFR2, MAN2B1, NECAB3, FGFBP3, CAMK2N1, TPM4, LCAT, COX7C, VCL, PLP2, PYGB, PFKP, CYSTM1, MYL6, CYB5R3, CHPF, PBXIP1, LRCH4, SFRP1, CD163L1, SEMA3E,
TCEA1P2, GAP43, LAMB2, POLD4, PGAP6, GABBR2, GPR153, SHROOM2, SLC18A3, APOLD1, TTYH1, MYL12A, PRSS54, STC1, CALM1, HIVEP3, CD63, COL4A1, CNN2, MC1R, F2RL3, SKA2, ECSCR, ANXA2, CGREF1,
PDIA5, S100A10, SHTN1, AP1S2, CFL1, CRYBG1, SEMA3A, BCAP29, JAG1, KBTBD11, SHMT2, OSBP2, ATP6V0A2, DENND2B, ANK1, NCAM1, CTSB, UBASH3B, PTPRD, FLOT2, EGR1, YKT6, NLRP1, SPRY1, SLC2A3

Study: GSE73573
